Gene set: CPC004 HEPG2 6H-sappanone a trimethyl ether-10.0
Species: Homo sapiens
Database: Enrichr library LINCS L1000 Chem Pert
Set type: genes differentially expressed after treatment with a drug or compound
Resource: https://clue.io/

Up-regulated or higher (54):
BNC2, DISC1, PLXDC1, OR1D2, HBB, CRTC3, ZYX, LOXL1, SIKE1, PLXNA1, CAPZA2, PEA15, ZNHIT3, COLQ, PLSCR2, URI1, ZRSR2, ABCC6, AGRN, HLF, DTX2, NSUN5P1, HTR3A, APMAP, CRY2,
SYNGR3, ALDOB, HLTF, AKR7A3, RFPL2, FXYD7, NPHS1, GOLGA2, ANKRA2, HLA-DRA, ZNF93, PSMA7, ZNF148, BCL7A, COLEC12, ZNF787, AMZ2, HEBP1, DNASE1L1, CYLD, PTK2B, DKK3, FBXL6, ZSCAN12, SH3BP5,
ZNHIT6, ITGB5, SSTR3, SMC1A

Down-regulated or lower (24):
ALDH6A1 ANGPT2 ARMH3 ASCL1 ASS1 ATP8B2 ATXN10 BZW1 CALM1 CDC25B CREBBP DDB2 DUSP7 EYA2 FUT9 GATA4 GNG5 INO80B ITGBL1 OXCT1 RAP1GAP SNCA ZXDB ZXDC
